Gene list: CLU
Species: Homo sapiens
Database: Harmonizome dataset CM4AI KOLF21J CRISPRi Gene Perturbation Atlas
Description: clusterin. The protein encoded by this gene is a secreted chaperone that can under some stress conditions also be found in the cell cytosol. It has been suggested to be involved in several basic biological events such as cell death, tumor progression, and neurodegenerative disorders. Alternate splicing results in both coding and non-coding variants.[provided by RefSeq, May 2011] (NCBI Entrez Gene Database, 1191)
Set type: gene perturbation
Association: gene-gene perturbation associations by differential expression of gene A following perturbation of gene B
Measurement: gene expression by RNA-seq

Increased expression (241):
TRH, PAX4, CD300A, TYRP1, UCN3, SHCBP1L, TGFB3, UBE2U, TRPV6, ADAMTSL5, MROH2B, GJB5, IL5RA, CTRC, HPCAL4, IL22RA1, FGL1, ZEB2, OR2B6, CASP4, GRXCR2, MYBPC1, RRAD, TNS4, SLC28A3,
KCNE2, FGF3, FGF7, IL23R, SMCO1, TPH1, OR51A4, CD34, CCDC90B, DBH, SPATC1L, CYP4A22, HMX3, LGI1, S100A1, SPINK14, HBZ, AFF1, OXT, MMP20, TAS2R13, PTGS2, MYO1A, FOXG1, H2BC8,
SLURP2, CCN3, ANGPTL8, DNAAF1, FMO1, ANO3, TRIM31, TSPAN8, OR52E4, OR52E5, VEGFD, PLAAT2, GREP1, OR52P1, MUCL3, MAJIN, ODAPH, CATSPERZ, GARIN1A, KASH5, RTL9, CARMIL3, GATA5, CSAG2, DLK2,
IL36G, BPIFA2, SCARA5, TAS2R5, KLHL35, TSSK4, GPR75, FAM187B, FGF23, SLC6A1, SLC25A12, DAO, GDF9, SASH1, CELA2A, SLC12A3, C1QTNF9, BARHL1, TFEC, TLR6, SCRT2, CALCA, C1orf53, CCDC185, RIPPLY2,
CST5, LCNL1, HTR1B, NAT2, KCNK9, CCL22, PDCL2, GP1BB, DMRT1, SMIM22, GBA3, CPO, FCRLB, UBXN10, QRFP, FATE1, BTNL9, PCDHA11, EVPLL, BCO1, ENTPD8, TEKT2, EMP1, CHI3L1, IRGM,
SLC6A12, HAVCR1, WFDC1, PPP1R14C, WFDC6, CYP26B1, CAMK2A, COL6A5, DCDC2B, ANKRD62, PDCD1, ITGAD, GPBAR1, LAMB3, SPDYE2B, CD8B, CLCNKB, TMEM156, ST18, ADAM20, DRC7, ADAM29, OR4M2, GJC2, LRRC24,
ANXA8, IFITM10, C17orf78, GPRC6A, PRR15L, MSMP, POU3F2, CARNS1, ABLIM3, IL12A, ESPNL, GPR142, MST1, EPO, CNNM1, CXCL1, SMIM17, ENO4, SSX2IP, LTBP1, TRAIP, PBDC1, MAST2, RBM18, GNPTAB,
CYP2E1, CDK5R1, CATSPERD, VWA3B, FZD9, VASP, SGSM3, EFNA1, YRDC, ARSA, EXOC1, EIF2B1, C12orf42, DMAC2L, SETMAR, TMEM175, RFWD3, EYA4, PRPF4, ATOX1, SGMS2, TECPR1, THAP9, INKA1, LRP6,
RORC, SGPP2, CLDN19, RNASEH2B, STX1B, ZFYVE26, CSTPP1, PSMD7, MIS18A, PTPN23, ADPRS, DPP10, RMI2, CTSV, ENTPD4, MYLIP, METRNL, PRPF19, HYLS1, STEAP1B, CLBA1, CCAR2, R3HDM2, DRG2, CDK1,
TMEM259, QTMAN, SERPINE3, SLC15A5, YIPF7, APOBEC2, CD53, IDUA, RIBC2, GPR141, ADRB2, SMTNL1, MECOM, ZNF605, EIF4G3, WDR7

Decreased expression (123):
- CSP2 (CS pseudogene 2)
- PRMT2IP (PRMT2 interacting protein)
- TDRD7 (tudor domain containing 7)
- SLCO1B1 (solute carrier organic anion transporter family member 1B1)
- RGPD4 (RANBP2 like and GRIP domain containing 4)
- OC90 (otoconin 90)
- MRO (maestro)
- PTK6 (protein tyrosine kinase 6)
- FAM216B (family with sequence similarity 216 member B)
- BMP2 (bone morphogenetic protein 2)
- ATG4A (autophagy related 4A cysteine peptidase)
- PNLDC1 (PARN like ribonuclease domain containing exonuclease 1)
- LEP (leptin)
- SNAI2 (snail family transcriptional repressor 2)
- ANXA4 (annexin A4)
- FNDC7 (fibronectin type III domain containing 7)
- SULT1A3 (sulfotransferase family 1A member 3)
- DRICH1 (aspartate rich 1)
- RNF227 (ring finger protein 227)
- CEP170B (centrosomal protein 170B)
- POM121L2 (POM121 transmembrane nucleoporin like 2)
- LMNTD2 (lamin tail domain containing 2)
- NHLH1 (nescient helix-loop-helix 1)
- ARMCX5-GPRASP2 (ARMCX5-GPRASP2 readthrough)
- TAF6L (TATA-box binding protein associated factor 6 like)
- ITK (IL2 inducible T cell kinase)
- ZFP28 (ZFP28 zinc finger protein)
- GDA (guanine deaminase)
- SLC68A1 (solute carrier family 68 member 1)
- SSTR1 (somatostatin receptor 1)
- PEAR1 (platelet endothelial aggregation receptor 1)
- AZGP1 (alpha-2-glycoprotein 1, zinc-binding)
- PTPN7 (protein tyrosine phosphatase non-receptor type 7)
- EBF4 (EBF transcription factor 4)
- ARHGEF37 (Rho guanine nucleotide exchange factor 37)
- MAB21L3 (mab-21 like 3)
- MUC16 (mucin 16, cell surface associated)
- MME (membrane metalloendopeptidase)
- SDR42E2 (short chain dehydrogenase/reductase family 42E, member 2)
- KLF4 (KLF transcription factor 4)
- ARR3 (arrestin 3)
- KLHDC8A (kelch domain containing 8A)
- PCDHGB1 (protocadherin gamma subfamily B, 1)
- PRPH2 (peripherin 2)
- MT1A (metallothionein 1A)
- C11orf96 (chromosome 11 open reading frame 96)
- ATL1 (atlastin GTPase 1)
- SEC14L6 (SEC14 like lipid binding 6)
- CITED1 (Cbp/p300 interacting transactivator with ED-rich tail 1)
- PLA2G2A (phospholipase A2 group IIA)
- OSCAR (osteoclast associated Ig-like receptor)
- LIF (LIF interleukin 6 family cytokine)
- SFRP2 (secreted frizzled related protein 2)
- CLU (clusterin)
- CCDC69 (coiled-coil domain containing 69)
- VASN (vasorin)
- RNF220 (ring finger protein 220)
- COX18 (cytochrome c oxidase assembly factor COX18)
- HRH3 (histamine receptor H3)
- IFNAR2 (interferon alpha and beta receptor subunit 2)
- EXOSC6 (exosome component 6)
- HHIPL1 (HHIP like 1)
- TOM1L2 (target of myb1 like 2 membrane trafficking protein)
- DNAAF2 (dynein axonemal assembly factor 2)
- MOSPD1 (motile sperm domain containing 1)
- DNA2 (DNA replication helicase/nuclease 2)
- FANCF (FA complementation group F)
- DGKK (diacylglycerol kinase kappa)
- DCUN1D1 (defective in cullin neddylation 1 domain containing 1)
- ST8SIA4 (ST8 alpha-N-acetyl-neuraminide alpha-2,8-sialyltransferase 4)
- APBB1 (amyloid beta precursor protein binding family B member 1)
- ZC3HC1 (zinc finger C3HC-type containing 1)
- NRG2 (neuregulin 2)
- ITPRID1 (ITPR interacting domain containing 1)
- SLC25A24 (solute carrier family 25 member 24)
- RHBDD3 (rhomboid domain containing 3)
- CLCC1 (chloride channel CLIC like 1)
- TBC1D7-LOC100130357 (TBC1D7-LOC100130357 readthrough)
- GPR75-ASB3 (GPR75-ASB3 readthrough)
- INTS1 (integrator complex subunit 1)
- SLC25A37 (solute carrier family 25 member 37)
- TRMT112 (tRNA methyltransferase activator subunit 11-2)
- LIN28A (lin-28 RNA binding posttranscriptional regulator A)
- MAF1 (MAF1 negative regulator of RNA polymerase III)
- PUS7 (pseudouridine synthase 7)
- ZNF730 (zinc finger protein 730)
- PLAAT1 (phospholipase A and acyltransferase 1)
- PLAUR (plasminogen activator, urokinase receptor)
- RAB4B (RAB4B, member RAS oncogene family)
- FAM221B (family with sequence similarity 221 member B)
- ANOS1 (anosmin 1)
- KCNJ13 (potassium inwardly rectifying channel subfamily J member 13)
- USP42 (ubiquitin specific peptidase 42)
- CALY (calcyon neuron specific vesicular protein)
- PTP4A3 (protein tyrosine phosphatase 4A3)
- AAMP (angio associated migratory cell protein)
- KATNAL1 (katanin catalytic subunit A1 like 1)
- COASY (Coenzyme A synthase)
- GEM (GTP binding protein overexpressed in skeletal muscle)
- CTR9 (CTR9 component of Paf1/RNA polymerase II complex)
- ABCD1 (ATP binding cassette subfamily D member 1)
- KPTN (kaptin, actin binding protein)
- OSBPL10 (oxysterol binding protein like 10)
- AKAP5 (A-kinase anchoring protein 5)
- CEP41 (centrosomal protein 41)
- SFXN2 (sideroflexin 2)
- COQ3 (coenzyme Q3, methyltransferase)
- CEP44 (centrosomal protein 44)
- POLRMT (RNA polymerase mitochondrial)
- BCAS2 (BCAS2 pre-mRNA processing factor)
- DDX18 (DEAD-box helicase 18)
- TMEM178A (transmembrane protein 178A)
- GNAI3 (G protein subunit alpha i3)
- TIMM23 (translocase of inner mitochondrial membrane 23)
- ZSWIM1 (zinc finger SWIM-type containing 1)
- ENTR1 (endosome associated trafficking regulator 1)
- IQUB (IQ motif and ubiquitin domain containing)
- CBLN1 (cerebellin 1 precursor)
- GMPPA (GDP-mannose pyrophosphorylase A)
- PHKB (phosphorylase kinase regulatory subunit beta)
- ACTG1 (actin gamma 1)
- CIBAR1 (CBY1 interacting BAR domain containing 1)
- ZNF225 (zinc finger protein 225)
